# BRD-K83354763_NF-kB Activation Inhibitor II, JSH-23_RMGI_6.0_h_6.0_um

Organism: Homo sapiens
Source: Harmonizome dataset LINCS L1000 CMAP Signatures of Differentially Expressed Genes for Small Molecules
Set type: small molecule perturbation
Association: gene-small molecule associations by differential expression of gene following small molecule perturbation
Measurement: gene expression by L1000 assay

Increased expression (52):
CYBA, HOOK2, ITM2A, CD59, SLC7A1, COCH, TM4SF1, PLEKHB1, ASAH1, IMPA2, HOXC6, CA12, PURA, NPC2, CRYAB, PCDH9, BASP1, PPP3CA, PTER, RASA4, PTDSS1, 1060P11.3, UFM1, TENT5A, SFN,
MAP7, CLIC4, SPINT2, AKR1B1, SH3YL1, CAST, GPX3, FLNB, XPO7, NET1, LTBP3, CYFIP2, PTGDS, DMAC2L, SLC27A2, IFRD2, ADGRE1, RABGAP1, SLC26A2, SLC19A2, AKR1C3, SFRP1, RCAN1, TGFBR2, CHMP4A,
GMDS, LMCD1

Decreased expression (101):
A2M, ADH1B, ADH1C, APOB, ASPN, AZGP1, CASP10, CD40, CHI3L1, CNDP2, COL10A1, CRABP2, CRYBG1, CX3CL1, CYP2C8, DCHS1, EDN1, EMP1, ENC1, ENPEP, ENTPD1, FGFR2, FHL1, FLT1, FMO3,
FRZB, FXYD6, GAGE3, GAL, GATM, GBP1, GNAS, GREM1, H1-2, HMGCS1, HSD17B6, HSPA6, KMO, LCN2, LPAR6, LRRC17, LY6H, LYZ, MAGEA3, MAN1A1, MEIS2, MEX3D, MS4A3, NCAM1, NELL2,
NIBAN1, NLRP2, NMU, NR2F1, NUSAP1, OLFM4, ORM1, PCK1, PEA15, PEG10, PLEKHM1, PLVAP, PNMA2, PRG2, PRKAR2B, PTN, RAPGEF4, RAPGEF5, RCBTB2, REG1A, REG3A, RGCC, RGS1, ROBO1, RRM2,
RTN2, SCG5, SH3BGRL, SHOX2, SLC1A3, SOX11, SPON1, SPON2, SPRED2, SPRY1, SRD5A1, SST, ST6GALNAC5, TCF4, TFR2, TMEM158, TMSB15A, TREM2, TRIL, TUBB2A, VEGFA, VTCN1, WNT5A, ZEB1, ZFP36L1,
ZNF423
